ASP-3026
Homo sapiens, Enrichr library LINCS L1000 Chem Pert Consensus Sigs

Set type: genes differentially expressed after treatment with a drug or compound
Resource: https://maayanlab.cloud/sigcom-lincs/#/Download

Up-regulated or higher (249):
GAS1, NDC80, PIAS3, KRT15, ATP9A, TRIB2, XYLT1, CFI, ETV1, KIF20A, PRAME, PXDN, POU2AF1, BRD8, ARMCX1, LXN, SMARCC2, MAGEA3, MDK, EFNB3, NOX4, AHR, SGK1, F5, COL6A1,
TMEM243, SPRY4, MUC5B, ZMYND8, GOLGA8A, SULF1, ZHX2, ZCCHC24, KLHDC2, TCN1, MS4A3, PCOLCE, TNFRSF21, LOXL2, ROPN1B, PLAT, FAP, KAT2B, HLA-DPB1, WIPF1, EHD3, EXOC7, SOX10, PRKAR1A, TAX1BP1,
PTGER3, TFF1, ERBB3, ANKRD10, TFAP2C, CSGALNACT1, ZNF512B, PCNA, EMILIN1, LEF1, KRT13, CTSK, SCGB2A1, ITGB5, TSPAN13, PIK3CA, ENPP2, CTSA, MMP16, CCL19, HLA-DQB1, CEACAM6, TM4SF1, CD200, ARNT2,
MYL6B, WT1, TMT1A, MAGEA12, HLA-DMB, ISYNA1, SLC27A3, TESK1, GCNT3, SPRY1, DDR2, DYNLT3, GNAS, FGFR2, CEMIP2, ANPEP, GABRP, SLC12A2, SNX13, GPNMB, LYZ, LUM, JCHAIN, SMC1A, IDO1,
TPBG, CD96, GDF11, JMJD6, LCN2, LMO2, DENND1B, CD79B, SLC26A2, COL9A2, PPP1R16B, SERPINF1, LHFPL2, SOX11, GULP1, ADGRG6, NES, CDH19, MAGED1, HLA-DMA, ASPH, KCNN4, ATP6V1D, SOBP, DUSP4,
NRP1, CYP1B1, SSPN, HLA-DRB1, GREM1, MAF, FGF13, MANSC1, FOXO4, CD74, STK39, CXCL9, PKD2, EPHA3, DHRS3, DIP2C, IGFBP2, CBR3, RFX5, ITGA10, NID1, LAMA4, PLEKHA5, MMP9, NBEA,
TCF4, APOD, ETNK1, ITGB3, SCPEP1, CDKN2C, MIA, HAPLN1, GPD1L, TMX4, CXCL12, ADAMDEC1, ARG2, COL6A2, MAGEA6, IFI16, PDZRN3, POSTN, MGP, TFPI, WDTC1, HLA-DPA1, SPON2, SYNM, PFDN4,
TPP1, PHLDA1, ALDH1A1, BANK1, STON1, ABHD4, CDKN1B, S100P, SFRP1, CDKN1C, LAMB1, RAB13, MVP, PLPP2, ALDH1A3, SLC20A1, NT5E, PRRX1, SGCE, TNC, PTCH1, ORAI3, CRISP3, SPRY2, PRKD1,
HLA-DRA, COL9A3, CX3CL1, MMP2, MOK, AMIGO2, COL3A1, RGL1, AZGP1, WLS, PLAAT4, HMGA2, OSBPL10, THBS2, JUP, LGR4, TRPS1, GLRX, IER3, ITIH5, DUSP6, STK32B, CD40, PDGFD, LDLRAD4,
STC1, PLK1, TIAM1, VEGFA, LPAR6, HOXB2, FXYD3, COL5A2, FRZB, PDGFRA, LRIG1, GBP2, MMP11, AQP3, QPCT, PLCB1, ROBO1, CHN1, CLEC11A, PROM1, KRT81, TRIM2, USP11, SELENBP1

Down-regulated or lower (248):
ABLIM1, ACKR3, ACOT9, ACTA2, ADA, ADCY7, ADH1B, AGT, AIF1, AKR1B10, ALDH3A2, ALDOC, ALG8, ALOX5AP, ANGPT1, ANXA6, AOC1, APOC1, APOC2, AQP4, ARHGAP29, ARPC1A, ASCL1, ASTN2, ATF3,
ATP1A2, ATP8A1, BAG2, BASP1, BDH1, BEX1, C2CD2, C4BPB, CALCA, CAMKK2, CAPG, CAPZB, CASP1, CCNB1IP1, CD1D, CD300A, CDA, CDKN1A, CDS1, CGA, CHEK2, CHGB, CLNS1A, CLU, CNTNAP2,
CORO1A, CPS1, CRK, CST6, CTH, CTNNA2, CUX2, CX3CR1, CXADR, CYB5A, DACH1, DAPK1, DDX3Y, DHRS2, DKK3, DNAJA3, DNAJC6, DSP, EGFR, EIF1AY, EIF5A, ENC1, ERP29, ETNPPL, F3,
FAM107A, FAS, FERMT1, FHOD3, FLNB, FTL, G0S2, GADD45B, GAL, GATM, GFAP, GGCT, GJA1, GLO1, GLTP, GPC1, GRWD1, HAL, HAMP, HERC5, HK1, HMOX1, HOPX, HS3ST2, HSD11B1,
HSD17B6, HSDL2, HSPA4L, IER3IP1, IFI27, IFI44L, IFI6, IFIT1, IKZF1, INA, ISG15, ITGB2, ITPR1, KCNAB2, KCNJ16, KDM5D, KIF5C, KLF10, KLF4, KLF6, KRT7, L1CAM, LAPTM5, LCP1, LCP2,
LIAS, LIPG, LMO3, LRRN3, LSM4, LST1, LTA4H, LY86, LYN, MAOB, MAP7, MARCKS, MCOLN1, ME2, MGST3, MICAL2, MRTO4, MS4A6A, MT1E, MT3, MTPAP, MX1, MYO1B, NAMPT, NARS2,
NBPF10, NCAM1, NEFH, NEFM, NELL2, NLRP2, NPR3, NR3C1, NRCAM, NSMF, ODC1, OLFM1, OPN3, PAICS, PAK1, PALLD, PAQR6, PAX8, PCP4, PEA15, PEX11A, PKIA, PLA2G2A, PLAC8, PMP2,
POLR3G, PPA1, PPID, PPIF, PRDX4, PRMT1, PSMD10, PSTPIP2, PTDSS1, QDPR, RAB11FIP1, RAB32, RAB3B, RAP1GDS1, RASIP1, RBP1, RCHY1, RGS10, RGS20, RHOA, RHOB, RNASE6, RORA, RPH3A, RPN2,
RPS4Y1, RPS5, SCG2, SCG5, SELENOW, SELL, SERPINB2, SERPINB7, SFN, SFTPC, SMAD2, SNAP25, SNRPF, SORD, SPEN, SPINK2, SPOCK2, SPP1, SRP72, STMN2, SUMO3, SYBU, SYN1, SYT1, TAGLN,
TAGLN2, TFAM, THAP12, TJP2, TREM2, TRIAP1, TRIM37, TSPAN7, TSPAN8, TUBB2A, TUFT1, TYRP1, U2AF1, UBE2G2, UBE2N, UCHL1, USP7, VSNL1, WFDC1, XAF1, YME1L1, YWHAH, ZNF22
